KDM5A
Homo sapiens, Harmonizome dataset CM4AI KOLF21J CRISPRi Gene Perturbation Atlas

lysine (K)-specific demethylase 5A. This gene encodes a member of the Jumonji, AT-rich interactive domain 1 (JARID1) histone demethylase protein family. The encoded protein plays a role in gene regulation through the histone code by specifically demethylating lysine 4 of histone H3. The encoded protein interacts with many other proteins, including retinoblastoma protein, and is implicated in the transcriptional regulation of Hox genes and cytokines. This gene may play a role in tumor progression. [provided by RefSeq, Aug 2013] (NCBI Entrez Gene Database, 5927)

Set type: gene perturbation
Association: gene-gene perturbation associations by differential expression of gene A following perturbation of gene B
Measurement: gene expression by RNA-seq

Increased expression (240):
SELE, FMO2, KCNIP3, SLC38A3, SHISA7, GNAT1, TMPRSS15, FPR1, DPF3, SIRPB2, SPATA9, ACTR3C, GFAP, FOXA2, ST6GALNAC1, MAS1, SERTM2, TTLL2, OR2F1, SLC22A6, UMOD, ROBO4, PKP1, CLEC19A, PI15,
UGT1A1, NCF1, IZUMO3, SERPINA11, TMEM176A, GLYAT, MAGEA2, TSGA13, PDZD9, CES5A, RNF39, C2orf78, MRC1, BMP5, BRICD5, DRGX, CPLX4, CD68, CIMAP1B, LRRC10B, SFTPB, GADL1, POSTN, ADGB, C11orf86,
DSG3, PARP10, NPIPA6, TMPRSS6, SRPK3, MYPN, HNRNPCL2, SDR16C5, COX8C, STARD6, VCX3B, VN1R1, GPR35, GBP4, FAM246C, H4C12, GLYATL1B, CFAP276, DNAAF6, H2BW1, H2AC18, PYDC5, ATP2B3, CCDC122, PLVAP,
FLT3, TMEM212, NR1H4, IMMT, SLC5A1, FAM180A, SACK1A, TAS2R5, TBX20, PRKAG3, MYOT, CAPRIN2, NPIPB9, UROC1, EDAR, DMP1, NKX2-6, IZUMO1, OR52H1, THEMIS, COMP, CD28, RBMXL2, HAMP, CFAP126,
MSMP, ABCG8, KCNK4, NAT2, OR5AU1, P2RX7, FCN1, FOSB, CD177, PRR15L, ALOX15B, ERICH3, ADORA3, PLCD4, CHI3L2, ANKS4B, FIBIN, P2RX3, MAB21L3, CTXN2, NPHS2, LY6G6D, HKDC1, SERINC4, KLF1,
PENK, CYP2A6, DPRX, ARR3, SERPINB5, GPAT2, TGM5, C9orf50, ISLR2, NPY2R, TMEM88, SGK2, RIIAD1, PDK4, CCDC177, GRM6, SPDEF, CAMK1G, ITGAD, TMEM132C, C1orf185, TEX36, ACKR1, ABCA10, ADGRF4,
PCDHAC2, MAGEA9B, VTCN1, VCAM1, HPGDS, CCNA1, C4BPA, RTN4RL1, MSR1, POMC, RPLP2, KLKB1, FAU, ATP5PB, RBM19, SWAP70, AP3S1, LARS1, NDUFAB1, ZDHHC22, PTPRA, POMP, HMBOX1, YY1, MACO1,
QTGAL, CSMD3, RAD51D, TMEM215, TMA7, ITFG2, FAM131C, TUFM, MRPS10, PROX1, SEC62, TALDO1, RPL27A, UGP2, MAP4, SRRM1, EPHA6, TAF1C, GLYR1, EMD, RPL23A, FBXW11, MRPL36, SHROOM4, PYROXD2,
NUP155, SDHA, CD4, PHB2, TNS3, LCMT1, DDX46, TMEM125, BAG4, LAMA2, SFT2D1, RPL14, WDR4, NMI, PPP4R3B, ATP6V0A4, EMG1, GINS1, RPS23, PLEKHM2, LRFN2, ERGIC2, SURF6, NSA2, TFEB,
BAAT, PROKR1, SLC9A9, NLGN1, RIPK4, HTR1E, TPCN1, TUBGCP5, HMGCL, RAB30, CDK4, MSRB2, SPEG, ALG11, TRIT1

Decreased expression (128):
ADGRA3, SLC16A3, DSG2, KDM5A, DPPA2, ANP32A, ASPHD1, C5orf24, NUCLEOLIN, CCZ1, JRK, SGSM3, METTL8, FGD1, ZNF419, FCSK, FCHSD2, NRGN, CSTL1, FES, NMUR1, NACA2, HCRTR2, CLCF1, ZNF823,
NBPF8, OIT3, SQSTM1, PRR22, ADAMTSL2, DNAH10, BTNL8, WDR93, SIGLEC10, MMD2, KISS1, PYY, AP2M1, B3GNT9, IFIT2, ADCK2, ITIH4, RAG1, TSSK6, CLEC4C, CACNG4, SYNPO, DCLK2, GSG1L, TGFBRAP1,
DDIT3, SMIM10L2A, TBC1D9, PPP1R9B, PRAM1, CWC25, C22orf39, TAPBP, CACNG7, PRMT9, ETFBKMT, FNDC10, EPN1, PCYT1B, PCNX3, ZNF404, ERCC6L2, KIF16B, LHX4, ORAI2, GAB1, FGF13, TENT5B, ANKRD36C, DDHD1,
SULF2, DPEP3, D2HGDH, GRAMD1C, MAP2K3, DMAP1, LARP1, ARSI, RIBC2, SPIN4, LACC1, PSTPIP2, TERT, ANTXR2, MRM1, MAPK8, ATR, KMT2C, NECTIN2, BEND3, MAP3K14, CBX3, STK40, ST3GAL3, MTCL1,
RPL22L1, ZYG11B, GALNT12, PBX2, BBOF1, ZNF784, HMGA2, GTF2A1L, LOXL3, KCNK1, SPICP3, PTPRJ, SCML2, CBX5, AP3M2, GNG3, CEP57L1, KATNIP, SSBP4, AGBL3, SLC8B1, PCF11, PDLIM2, PRMT2IP, ANP32E,
RTCA, NECAP2, IQCB1
